Gene list: Glycocholic-Acid
Species: Homo sapiens
Database: Enrichr library LINCS L1000 Chem Pert Consensus Sigs
Set type: genes differentially expressed after treatment with a drug or compound
Resource: https://maayanlab.cloud/sigcom-lincs/#/Download

Up-regulated or higher (246):
ACKR1, ACTG2, ADH1B, ADH5, ADIPOQ, ADNP2, ADRB2, AGR2, AHNAK2, AHSP, AK1, AMIGO2, AMT, AP2M1, APBA2, APOLD1, ATP6V1D, BANK1, BARD1, C2CD5, CALD1, CAVIN1, CCL2, CCN1, CCN2,
CD34, CD9, CDC20, CEACAM6, CEBPA, CHMP6, CHRDL1, CIAPIN1, CKB, CNN1, CNN3, COL10A1, COL5A2, COL6A2, COL6A3, COLEC12, COMP, CST1, CTPS1, CTSZ, CYTL1, DCHS1, DEGS1, DES, DHDDS,
DKK3, DLC1, DOLK, DPT, DPYSL3, DSTN, DUSP3, DUSP5, EFHC1, EFNB2, EHD3, ELK3, ELOVL5, EMP1, EPHA3, EPHA4, ESR1, ESYT1, F3, FABP4, FBLN1, FBXL5, FERMT2, FGF13, FHL1,
FILIP1L, FLNA, GALNT7, GBP2, GIMAP4, GIMAP6, GJA1, GLIPR1, GNA11, GNG11, GREM1, GUCY1A1, GZMA, GZMB, HAT1, HBB, HBD, HLA-DQA1, HMGCS2, HNRNPA0, HOPX, HPSE, HSPB7, HSPB8, ID1,
ID3, IFRD2, IL7R, INPP5A, ITGA5, ITK, JCHAIN, JPT1, KIF20A, KIF2C, KIF5C, KLRB1, KRAS, KRT18, LBH, LCN2, LEF1, LEPROTL1, LMOD1, LPAR6, LRRN3, LSM2, MAP3K5, MAP7, MCAM,
METRN, MEX3D, MGP, MICAL2, MLLT11, MMD, MMP11, MMP12, MRTFB, MT1M, MTCL1, MXRA7, MYH11, NBL1, NEK2, NETO2, NGRN, NLRP2, NMU, NPTX1, NUAK1, NUP85, PARP12, PARP2, PAX6,
PDGFC, PDLIM3, PFKP, PIN1, PKIG, PLA2G2A, PLAU, PLBD1, PLIN1, PLN, PNMA1, POMZP3, PPBP, PPIB, PPP1R12A, PPP2R1B, PPP3CA, PRDX2, PRF1, PRKACB, PRKAR2B, PRKCB, PRKCZ, PROM1, PSMD5,
RAB8A, RAMP1, RBPMS, RCAN1, RCAN2, REEP1, RGS4, RIMS3, RNF11, RNF167, RTN1, S100A8, SEC24C, SERPINB6, SFRP4, SLC10A3, SLC25A14, SLC26A2, SLC39A8, SLC44A4, SLC52A2, SMTN, SOD3, SORBS1, SPARCL1,
SPON1, SRRM1, STK26, TARP, TAX1BP3, TBL1XR1, TCF4, TCIM, TFF1, TGFB1I1, THAP11, TM4SF1, TMEM14B, TMEM158, TMEM204, TMEM47, TMPRSS2, TMX4, TPM2, TPRKB, TPSAB1, TPSB2, TRIM14, TSPAN1, TSPAN13,
TSPAN5, TSPYL1, TSPYL4, TUBB2A, TUBB3, TUBB6, TUBG1, UNC13B, UTP14A, VAMP8, VCL, VWF, WDR7, ZBTB16, ZBTB20, ZEB1, ZFP36L1, ZMPSTE24, ZNF586, ZSCAN18, ZYX

Down-regulated or lower (247):
DDIT4 SLC7A11 TIMM22 STIP1 TYRP1 HERPUD1 ATF4 CYP1B1 IGFBP1 HSD17B7 KLK5 MTUS1 PTX3 SLC25A36 STAR MDM2 NOTCH2NLA GLA CA2 EIF4A2 HMGCS1 DPYS SPINK1 UGDH GPX2
OAT MAG MXI1 IL6R FXYD2 FBN2 HSPA6 CLCA4 IL1R2 GPR37 NUSAP1 FDPS KDM5D ADD3 BEX1 COL9A3 FGL1 PADI2 CLDN10 NXT2 PLPP3 LRP4 AVPI1 TMEM176B DSP
CEMIP CAPN6 CAPN3 PPP1R13B DTX4 SPART ARMCX2 CYP17A1 PNKP POSTN PUF60 SCGB1D2 ARMCX6 EXT1 SLCO4C1 HSD17B12 ADAMTS5 BTG1 FTH1 DNASE1L3 RAB40B RBPJ LGALS4 NSG1 ISYNA1
HNMT CRP DIO1 KRT23 INSIG1 FADS1 GPR137B LHPP CSTA RIDA LGALS3 UBR5 RB1CC1 ERBB3 TAX1BP1 KRT14 MAP2K5 NDRG1 CXCL13 AK2 MYBPC1 AKR1C1 SWAP70 PI3 DNAJB9
SELENOP SULT1C2 KRT16 NOP53 DDIT3 GADD45B CHODL CYBA PLXNA1 RADX FARP1 SLC6A14 HSPA2 ADIPOR2 NPC1 CD22 A2M CHEK2 DHFR MIA ARMCX1 CXCL6 INSR BBOX1 ACAT2
SH3YL1 PKP4 XPO7 ACYP2 HEY1 ATP6V1C1 ALDH8A1 TF SEMA6A ARG1 RNF13 HMOX1 COXFA4L2 RPS4Y1 SPAG9 WIPI1 CLNS1A NPIPA1 IL6 LDLR TANK INHBE BHMT2 PHLDA2 RAPGEF5
AKR1B10 ZDHHC6 CD55 FGG ASCL1 DNAJC3 KLK6 OSBPL1A ADI1 SERPINB3 FA2H GAS2 PSAT1 EIF1AY BCAS1 CHP1 SGK1 SAT1 ALB CRK KRT6A GSTA1 CLIC5 RRAGC AKR1C2
AKR1C3 TMEM176A CDKN1A U2SURP HAL EPS8 ACSL4 PAK1 FGA HOXD1 PIEZO2 PDE8A CES1 DNAJB6 RAP2A RAB38 IRAK3 EIF3H AZIN1 GCA SESN1 YBX3 SLC44A1 PIR DAPK1
SCD SLC16A6 PRNP DHCR24 CDC25B CTSH MBNL2 EIF5 KCNJ15 POPDC3 UMOD IPO13 BTG3 THBS2 CRABP2 STC2 CHEK1 KLHL24 KLF5 ENPP2 PTHLH HSD17B2 SHB DOK5 NFASC
PLAT GDF15 CP CFH QPCT IGSF1 IDI1 CRABP1 S100P KAZN CSTB GATM PAH MLANA RBM39 GAB2 KCNJ16 SQLE LACTB2 PCLAF IL17RB BHMT
